Organism: Homo sapiens
Source: Enrichr library RummaGEO DrugPerturbations 2025
Set type: genes differentially expressed after treatment with a drug or compound
Resource: https://rummageo.com/

Up-regulated or higher (1314):
ZBTB10, TBC1D20, CCDC92, ERMARD, THBD, C6orf89, TJP1, PIK3R1, F2RL3, TTLL3, MDFI, TP53I11, ABHD17A, NPHP3, ZC3HAV1L, NLRP1, ADAMTS10, NRIP1, CCNG2, RNF103-CHMP3, CCDC50, CLN5, PRKD2, PDE4B, MECP2,
VGLL4, ST3GAL6, BCAS3, RPH3AL, IFITM2, KIF13B, LDB2, HLX, LTB4R, GASK1B, TMEM94, GDPD3, AK1, IDNK, HPCAL1, TNS2, AP1M1, TBC1D3L, NBEAL2, CAPN2, VPS36, COLGALT1, CSF2RB, ZNF596, COLEC12,
OR10S1, CCDC93, KCNH8, DBNL, MTSS1, ZNF441, UBE2R2, RABL2A, HGSNAT, COLEC11, PLXND1, ATP2B4, SECISBP2L, BAIAP2, RBFOX2, STIM2, DRAM2, SLC50A1, ARHGEF7, ADGRL4, FBXO4, CDH5, ICAM1, EPHX2, KIAA1671,
ST3GAL2, IL6ST, TMED4, PDZK1IP1, MYO6, CD82, LIX1L, MARCHF8, POGZ, DOK4, GRK2, SEC14L2, SLC39A13, MYO7A, BEND7, GCNT7, MLXIP, IRAK4, ACKR1, ZNF599, MYL5, SCMH1, FNBP1, GARIN1A, PCED1A,
ZHX3, RARA, SLC9B1, PACS1, MLLT6, RIN1, VWA5A, GNG11, HIPK2, MYL3, CLK3, DCP1A, CLCF1, HEATR5B, TNFRSF10D, IL32, NANOS3, PPP3CC, INVS, TRIM44, CD40, DCHS1, BTNL2, GFOD1, MECOM,
MKNK1, SSH1, TBC1D9B, ZNF333, SEL1L, ANKRD36, DAB2, MYO9A, DNAJC1, NMNAT1, NAT8, APPL2, RELA, GRAMD4, KBTBD2, CRTC3, NPIPA9, ZG16B, TMEM185B, ATP6AP1, TRIM68, ZNF285, SLC41A3, ARPP21, HOXB9,
TNFAIP2, TMEM106A, SUFU, ITGA5, NIBAN2, HFM1, GAA, ZNF518B, ADAM10, PRKCH, ACKR5, RBM24, FAM241A, APOL2, TBC1D10C, SHC1, ZMIZ1, TANC1, ANKRA2, SCN3B, MBNL1, ATN1, ANGPTL4, SULT1C4, TBC1D12,
FBXL17, MEIS1, RIN3, TMIGD2, DMXL2, CES2, F2R, MSRB2, LEF1, SHE, CMTM2, TSPAN14, PKN2, VPS13C, GSDMD, HOXD8, EML3, LOC102724023, ANKDD1A, IGFBP7, MCAM, TMEM120A, ZFP30, MED15, AZIN2,
CARD10, RNPEPL1, DUSP3, CCDC85A, KCNC4, GIT1, SENP7, EFEMP2, ST6GALNAC3, WDTC1, SFXN3, HMCN1, CRYGS, MMRN2, VAMP5, TRAM2, ZNF276, FAM124B, CLIC1, TMEM204, DYNC2I1, ST6GAL1, WIPF1, H1-0, TCHP,
DGAT1, EGFL8, RGPD5, ZNF800, FHIP2B, PRTG, NCKAP5L, ALOX5AP, IQCN, IFITM3, ZNF251, CD6, AKT1, RB1, CD244, PIAS1, EVC, MTERF2, SEC24B, ZBTB20, PIGG, NEK6, IFI16, COLQ, LCN1,
ZNF654, ETF1, AGPAT3, ZNF25, MARF1, GBP4, LENG8, BTN2A1, DGKH, ANKRD36C, TRPV5, PPT2, TBC1D3B, CRBN, NAB2, SDCCAG8, AMOTL1, EFNA1, ARHGEF2, TARBP1, EPB41L4A, IFFO1, ZNF546, FER, IRF2BP2,
AGO3, LONP2, SIL1, CORO7-PAM16, ATP9A, ZNF621, ARSD, PCDHB12, PFKL, ASB14, TNFRSF4, FURIN, CHD3, TMEM179B, TTC17, RNF217, TGFBR2, ASAP1, CUL9, TGFB1I1, SULF1, HOXA3, EDIL3, ZBED6, RAB24,
RENBP, CALCOCO1, PALM, FLII, ANKRD36B, FES, ZSWIM8, GYPC, ZNF83, DUSP19, C22orf23, TXNIP, HTRA2, ZEB1, FTO, GSTM3, PRMT2IP, ATOSB, BCL3, COL25A1, HERC2, FEZ2, ELOF1, GAB3, CARD8,
TPTE2, ZBTB22, TET2, DNAL4, LYL1, MAML3, ZNF664, GPR155, PIEZO1, ZFP90, MYH9, C5, SHANK3, ING4, LRP11, ZNF451, WLS, RUSF1, CYRIA, ABLIM3, PLCB1, XRRA1, RASIP1, IL1R1, ZNF704,
SMTN, ADARB2, ARHGAP31, TCF25, SLF2, TBXA2R, BMPR2, PPFIA4, KCTD18, ROCK2, LEPROT, PARVB, HDAC7, RGL2, EMP3, CHRFAM7A, GDPD5, APLF, ARB2A, PARP4, ARAP3, RIPOR1, ATG16L2, SIK2, CFL2,
UBQLN3, TSHZ3, LRCH1, PCDHGC3, TGOLN2, USP40, MYLK3, LPP, PXMP2, CASP10, KANK3, WDR26, SERPING1, ARPIN-AP3S2, ANKRD13D, PRKCE, APOLD1, TMEM127, DDHD2, RAB3D, FAM151A, GIMAP5, IFT172, HOXC4, PDGFB,
R3HDM2, ZNF516, ART4, MAN2A2, TBC1D5, ZNF608, PEAK1, NBPF20, TGM2, SH3TC1, GAS2L1, PRR5L, P3H1, SIRT2, RNF170, CPLANE1, KCTD15, SDCBP2, RNF19A, ZKSCAN8, SORBS3, RAP1GDS1, RNASE12, IFNAR2, PCDHB11,
NBPF1, BRD10, SHC2, DYRK4, NBPF8, PKN1, ABCD4, CUL7, BCORL1, TLN1, MACO1, CPQ, EHBP1L1, ZNF382, LCP2, CADPS, FGD5, C20orf96, CCL21, EIF1, TSPAN11, SERINC3, BCAR3, NDEL1, RLF,
HOPX, ZDHHC24, TANC2, SYNJ1, HVCN1, MARK4, WASF2, ETS1, RHOG, MAP4K2, TNIP1, VIM, SLC10A7, ITPKB, PLEKHM3, KLF6, NPR1, GGACT, DCT, PIM3, AHNAK, VASH1, NUTM2D, ASB8, TRPC5OS,
ADGRA2, RNF103, OR51I1, SLC35E2B, GIPC3, MFNG, BOC, FKBP15, MEF2D, ZNF804A, ENDOD1, TSKU, MIDEAS, PTP4A3, NMRK1, TDRD10, GALK2, GGNBP2, TPGS1, TGFBR3, ZNF343, RBM15, AFAP1L1, KDM3A, TRIOBP,
GPCPD1, FAM89A, ADCY4, APBB3, MROH7, ZNF706, EGFL7, LOXL1, CPEB2, TFPI, ANKAR, FYCO1, DNAH1, CAMK2D, DAZAP2, PALM2AKAP2, PBX2, ARHGEF17, KCTD20, POLR3GL, KIFAP3, C2CD2, ZNF70, PLCB4, EHD3,
TAS2R10, REL, DCAF5, IL4I1, TMEM74B, PIGH, ASGR1, ORAI2, PDZD2, RASGRP4, P4HA1, ARHGEF15, TCIRG1, PRDM4, NISCH, CDC42EP1, BTBD6, FHIT, PHLDA1, ARRDC4, SIPA1L2, TMEM131, RALGDS, PYROXD2, NXF3,
CCDC82, NOL3, BAG3, ADCK5, SETBP1, INPP5D, CXCL10, KAT6A, HLA-E, SCARF1, NFATC2, BMP1, MAP3K3, PEX11B, BMP10, BCL2L2, LYST, ZNF862, NAGA, PIK3C2B, SRGAP2, HOXB6, B3GALT6, FOXL1, FCHO2,
STK38, RFX3, TMEM225, SH2D3C, ODF2, NAALADL2, SPATS2, LDLRAD4, ZNF44, HOMEZ, ARAP1, AMIGO2, TIMP3, ZNF438, RAB3C, MDK, SSBP4, PRKAR1A, NKD2, ARHGEF12, UBR3, DLC1, SYNE1, OR56B1, LMF1,
CD99L2, CLSTN3, ARHGEF1, LRRC55, KDM6B, UBA7, ZNF266, SNX14, PURA, JAK3, TAOK2, WNK1, GPR108, PRKN, SPATA7, PLSCR4, MYCT1, TIE1, TBL2, COMMD3, DNAAF9, ENTPD5, TMIGD3, HEG1, PIGB,
ST8SIA4, RUFY2, POLR2A, JOSD1, BNIP3L, HCFC2, ATF6, KCTD21, YJU2B, TAMALIN, PPP1R9B, P2RX4, MAPKBP1, HMGCL, SASH1, PJA2, ADAMTS6, SAMD14, MEF2C, ARL10, RAB14, JCAD, NME6, MOGAT1, CALCRL,
NIN, DIP2A, STK4, DUSP5, ULK2, MMP14, TECPR1, ENOSF1, ZNF624, BCAP29, FBRS, AGER, GAB2, GIMAP6, SCARB2, FCSK, ADGRE5, LPAR6, DSC3, ERBIN, CNRIP1, ZNF548, TSPAN31, ZNF197, DIS3L2,
PCDHB14, TMEM219, TTC28, NEK3, STX12, VWF, TYK2, MAPK3, TTC3, TNKS, APPBP2, ADAM12, ALAD, SOS2, MVB12A, RNASE1, PYGO1, ACOX3, YAF2, UNC13D, NF1, TMEM109, NHLRC3, TNXB, TNFRSF1B,
SLC12A6, ZNF467, ZFYVE19, TMEM234, NBPF10, INPP4B, CHIC2, ITM2C, CBX8, FNIP2, DUSP7, KAT2B, DENND6B, ZNF436, XPNPEP1, GPR161, GRK5, C1QTNF6, TP53INP1, STAT6, TBC1D10B, MON2, LIMCH1, WDR27, PCDH10,
ATP8A1, PARVA, ACSS2, ATP6V0A1, MDFIC, CELF6, SPTBN1, MBD5, YPEL2, GHDC, IL17RA, KLHDC1, IER5L, MAF, CRELD1, CFLAR, SLC24A1, ZFPM2, RBMS2, LRIG3, PRDM2, PLCB2, KCNJ13, TMEM187, SOCS3,
SLC9A9, SSH2, NBPF12, MAP3K11, MAP3K1, PIGZ, FLT4, DIPK1B, ZEB2, ERN1, GARRE1, PRR5, NEDD4, ZC3H7A, NAALAD2, CEP57L1, ARHGEF3, GSTK1, ADCY6, ZCCHC14, CHD7, WDR37, ITGA9, ZHX1, ZC3H6,
ZKSCAN1, ACVRL1, NOD1, PTPN18, SLC60A2, ESAM, ZNF428, USHBP1, MCC, CC2D1B, KRABD4, ZMIZ2, SH3PXD2A, PHYKPL, TMC8, SIPA1, ESD, HRNR, FHIP2A, ZFAND3, CPNE5, RSAD1, CREBRF, SLC35F5, RAB6C,
ARL2BP, C8orf58, TNFAIP3, LCOR, HOOK3, IQSEC3, STX17, GP1BA, ATG7, FOXK1, ETHE1, WDR54, NEIL1, LYZL4, ATOSA, CCDC194, PLOD1, SLC2A13, LMO2, SPTAN1, CD99, ZNF224, NFKBIA, SLC66A2, ESRRB,
JAK1, SEMA3G, ANXA6, CCDC30, RUSC2, EVA1B, MTR, TRIM8, CTSK, LMBR1L, PCGF3, ABCC10, FAM161B, CDH13, DISC1, ERG, HSPA12B, CTBS, ZNF521, ECE1, AMFR, RSRP1, MACROH2A1, TGFB1, VPS28,
PLXNB2, ZZEF1, CLRN3, SNCAIP, SETD7, PUS10, TBC1D19, RNFT1, KLHL22, DOCK6, DNAI4, TMEM123, SSBP2, HOXD3, MAPK8IP3, ST3GAL1, ENC1, THSD1, PCDH12, ZNF792, TNRC18, PCDHGA5, AKT3, GPR4, ACTA2,
DCTN3, D2HGDH, RALB, MAP4K5, HEMK1, KMT2A, OR4D5, TRPV2, ABI3, CYP3A5, ZSCAN30, BCL7C, ZNF514, SERTAD2, HPS1, FOXJ2, ZCCHC24, IFT46, SMIM29, XPA, OR6T1, TCP11L2, MAP3K6, RGS1, RAMP2,
CPAMD8, CCDC159, VPS13B, ADORA2A, TSPAN15, TMEM88, SUN2, GPSM3, TACC1, IGFBP4, PRSS23, ANKRD6, KLF11, SLC16A3, KALRN, BAALC, HACD4, RGS12, TMCC3, HES4, SH3GLB1, CSRP1, POLR2J3, SNAP29, EMID1,
SRGAP1, SLC2A4RG, TMEM91, SYNPO, PTPRE, TRIM66, PTGR3, GNS, WASHC3, ABCA1, MEGF6, PTGFRN, HECA, SPATA4, PTTG1IP, GJA4, EVL, RCBTB2, SLC23A1, SPATA20, FBXL2, IQCK, PRXL2A, ARHGAP24, GNB4,
TMEM168, TNFAIP1, WIPI1, CDC42SE1, EEF1AKMT3, PRICKLE1, PLEKHG1, PRR29, FRMD4A, SLC30A4, SPNS2, SOX5, MERTK, AMPD3, TEX264, ATRN, HHEX, GATA6, GUK1, MMP2, KIF26B, TBCK, LONRF3, ITPRID2, CDK17,
NFKB1, AMPD2, RGS6, PROS1, SLC46A1, CPNE2, CEP290, FSCN1, NBPF15, CYB5R1, BST2, TIPE1, NHSL2, IRAG1, USP30, RAB32, SERPINB6, SDSL, POM121C, TSPAN9, TGFBI, RHOC, DCAF10, ARHGAP29, PXDC1,
ERV3-1, MAN1A2, NOL4L, SGIP1, PRR14, CRYBG3, ENG, CCNL2, PPFIBP1, SMPD1, ADAM32, VSIG2, CMIP, FAM228B, CSAD, MYADM, FAM78A, DBH, DGKD, NLRC3, MAST4, TSHZ2, INKA1, OR52D1, INMT,
LRMDA, ACCS, FLOT1, ZSWIM6, ARID3A, HOXA7, CLDN18, NOTCH4, LRRC70, TOM1L2, PHF2, SOX7, ZNF627, PPP1R18, EPS8L3, DOCK4, PHC2, PPM1F, OR52N4, RREB1, SZT2, NRROS, S1PR1, SRGAP2C, GOLGA8N,
RRAS, CCNI, P4HA2, PLAT, ZNF362, ZNF410, TEK, ATP7A, CTDSP1, BCL6B, RNF213, FMNL3, AKAP13, FBXW8, MTHFSD, SEPTIN11, FAM120B, HEY1, GRAP, CANT1, NIPAL2, MAVS, BACE1, CCM2L, AFDN,
PCNX4, SNX9, GUSB, SUSD6, AKAP6, BIN1, GATAD2B, HERPUD2, PTPRB, RAPGEF3, ANKMY2, FSIP2, ZNF250, ZBTB38, ECM1, RFTN2, DLGAP4, MYCBP2, ENTPD1, B4GALT1, SLC27A1, IGDCC3, RELL1, ALG9, RBMS1,
ARHGAP9, IFI27, SESTD1, LRRC32, DENND4C, SLFN5, HSD17B11, SREK1, CHD9, TSPAN18, CPED1, KMT2E, RECK, MBNL2, APBA2, FKBP9, FZD4, RBP1, NAIP, ASAP2, STK10, JUP, FOSL2, S100A11, CLASP1,
TRAPPC9, TSC22D4, CSRNP1, PDS5B, HOXB8, ECSCR, KRTAP5-10, EXOC1, PDLIM7, CRYZL1, AGO4, HOXC9, SMAP2, POLK, VWC2L, CHST15, SLC35B3, GGCX, IRF1, SNRK, LGALS8, PEBP4, EXOC3L1, MAU2, KDR,
DYSF, RCSD1, AGAP3, RGS3, TMEM273, ITPRIPL2, CIMAP1B, C5orf24, TMOD3, UPB1, JAM3, SCAPER, TBC1D22A, NOSTRIN, HOXB3, BOD1L1, TCEA2, RBM5, SRL, HOXB5, PEAR1, GIT2, SLC25A45, KLHL6, RHOBTB3,
CRIP2, CCDC32, C1orf54, ZFYVE16, NRP1, MINDY3, WASHC1, FCHSD2, TRPM4, MAPK11, HOXD9, DDAH2, DNAJC4, MOB3A, EXOC4, SOAT1, ENGASE, FRMD4B, CMTM3, ZBBX, GOLGA8A, CLEC2D, KLHL24, ZNF383, KHNYN,
ETS2, NAV1, SPNS3, METTL24, FLT1, PXK, KMT2D, INPP1, TBC1D9, ORAI3, CDK19, MAN2C1, IGF2BP2, MYORG, CRTC2, MEX3A, PTK2B, ATF7, BIVM, AK9, B2M, CCDC85C, PREX1, FAM229A, PML,
ALDH2, PDE8A, FAM171A1, RBM33, NNT, CNTRL, KL, NCOA6, XRN1, PEDS1, EXD3, SLC5A10, MAP7D1, NRGN, YEATS2, LZTR1, HOXD4, PPP2R5B, ACADS, PEX11A, B3GALNT1, TOR4A, CRAT, LIFR, ADGRF5,
FAM13B, RYR3, FKBP7, CNOT6L, BEAN1, AGFG2, NKIRAS2, FRMD8, SCO2, DCBLD1, ICAM2, CCDC57, KLF3, DZIP1L, DENND4A, NECAP2, CARD6, ZNF160, PCDH17, ANTXR2, STX4, ZNF316, FAM168B, HS1BP3, USP3,
SRC, KIDINS220, VPS16, ZNF366, INTS3, BGN, HEXA, LRRC8C, MYO15B, MEIS2, ARRB1, RETSAT, TMEM65, ADSS1, PECAM1, N4BP2L2, SLC5A4, KDM5A, CPXM1, ADAM15, DOCK9, SLC35E1, ZNF337, RAPGEF5, ASXL1,
TMEM87B, SH3BP2, ST3GAL3, LYRM9, TTC7B, CHLSN, ERC2, RIN2, GIMAP8, CYTH1, LRCH4, RFTN1, ZNF124, BNC1

Down-regulated or lower (421):
AASS, ABCF1, ABCF2, ABHD17C, ACOXL, ADAR, ADCY1, ADCY2, ADH5, AGO1, AKIRIN1, AKR1A1, AKR1B1, ALDH7A1, ALKAL1, ALMS1, ALPL, AOX1, AP1M2, APOE, ARFGEF1, ARG2, ARHGEF19, ARHGEF35, ARID3B,
ASS1, ATMIN, ATOH1, ATP10A, B3GALT1, BCL11B, BEND3, BEND4, BICDL2, BSCL2, C13orf42, C1orf87, CA10, CADPS2, CALB1, CAPN1, CARMIL2, CAVIN4, CBR1, CCAR1, CCDC112, CCDC186, CCNE1, CDC50B, CDCP1,
CDK12, CDK7, CDYL, CEBPZ, CENPX, CHEK2, CHML, CHST8, CKMT1B, CLDN6, CLDN7, CLPX, CLU, CNIH2, CNMD, CNOT1, CNTNAP2, CRIP3, CRIPTO, CRLF1, CRYBG1, CTBP2, CTNNAL1, CTNND2, CXADR,
CXCL6, DAZAP1, DCBLD2, DCLK1, DDAH1, DDX27, DDX39B, DFFA, DHX29, DIRAS1, DMRTB1, DMXL1, DNAJB6, DNAJC7, DNMT3B, DPH2, DPP3, DPPA2, DPPA4, DPYSL3, DPYSL5, DYNLL2, EARS2, ECEL1, ECT2,
EIF2AK4, EIF4E3, ELOF1, ENAH, EPB41L4B, EPHA1, ERBB2, ERVMER34-1, ESCO1, ETAA1, EXOC2, FA2H, FAM131B, FAM220A, FAXC, FBXL16, FBXO2, FEM1B, FGF4, FRAT2, FTSJ3, FZD5, FZR1, GABRA5, GABRB3,
GALNT3, GALNTL6, GDPD2, GID8, GNPTAB, GPR176, GPRIN1, GPS1, GRHL2, GRTP1, GSKIP, GTF2I, H1-6, H4C15, HAS3, HELLS, HERC5, HMGA1, HMGN4, HNRNPL, HOMER1, HSP90AB1, HSPA4, HTATIP2, IDO1,
IFNLR1, IGF2BP3, IGFBPL1, IGSF8, IMPA2, INA, INSM1, IPO4, IRF3, ITGA6, JADE1, JARID2, KBTBD7, KCMF1, KCNG3, KCTD14, KDF1, KDM2B, KIF1A, KIF23, KIF5A, KLF18, KLHL7, KPNA6, KRTCAP3,
L1TD1, LAD1, LARGE2, LARP1B, LCK, LDHD, LHFPL3, LIN28A, LOC102724560, LPAR3, LPCAT1, LRATD2, LRIF1, LRRC3B, LRRC47, LSM14A, LSR, LZTS3, MACC1, MAP7, MAPK8IP1, MAPKAPK5, MARS1, MARVELD3, MB21D2,
MCRIP2, MCU, MDN1, MEGF10, METTL16, MGME1, MKRN1, MLEC, MOCOS, MREG, MRPS34, MRPS9, MRS2, MSH2, MSH6, MT1G, MT1H, MTCL1, NACC1, NAGS, NALF2, NASP, NCAPG, NCOA3, NDUFAF7,
NECTIN3, NIPAL1, NLN, NLRP12, NMNAT2, NMRK2, NSUN5, NUP160, OAT, ORC3, OSBPL11, OVOL1, PACSIN3, PAIP2B, PALM3, PARP1, PCSK9, PDCD11, PDCD2L, PDE5A, PDXDC1, PEBP1, PEX5, PFN2, PHC1,
PIF1, PIK3R4, PIPOX, PITPNC1, PKN1, PLEKHG6, PLP1, PLPP1, PLPP2, POLR1G, POLR3G, POU5F1, PPP1R17, PPP2R1B, PPRC1, PPT1, PRDX1, PRMT5, PROKR2, PRSS8, PSIP1, PSMD2, PSRC1, PTPN4, PTPRN,
PVALB, PYCR1, QSER1, RAB19, RAB39A, RAB5A, RAI14, RASEF, RASL11B, RBM19, RBM47, RBMX, RBMXL1, RBPJ, RCAN2, RCC2, RND2, RNF167, RNF182, RNF8, RPL22L1, RPL39L, RPRM, RRAS2, RTN3,
RTP1, S100PBP, SALL2, SALL4, SART3, SCGB3A2, SCNN1A, SCNN1G, SEMG1, SENP2, SEPHS1, SEPTIN3, SET, SF3B2, SH2D5, SHISA9, SIRAL1, SIRT1, SLC12A8, SLC24A4, SLC25A2, SLC2A14, SLC39A10, SLC7A3, SMARCC1,
SMYD5, SNRPN, SOX2, SOX3, SPATA13, SPIB, SPSB2, ST8SIA3, STK38L, SUDS3, SYN3, SYT14, TANGO6, TANK, TARS1, TC2N, TCOF1, TDRD1, TDRP, TEDC2, TENT5B, TERF1, TFF3, THBS4, TMEM184C,
TMEM61, TMPRSS2, TMTC3, TNFRSF8, TNNT1, TNPO3, TNRC6A, TOX, TPRN, TRABD2A, TRAPPC8, TRIB1, TRIM28, TRIM37, TRIM71, TRIML2, TRNP1, TSLIG3A, TSPAN33, TTC1, TTC39B, TUBB2A, TUBB2B, TYW3, UBE2K,
UBFD1, UCHL1, UGP2, UIMC1, UNC119B, UNG, URB1, USO1, USP28, USP32, USP43, USP48, UTP20, VASH2, VGLL3, VPS33A, WBP11, WDCP, WDFY1, WWC1, XPO7, ZBTB3, ZCCHC17, ZCCHC7, ZFP57,
ZMAT4, ZNF107, ZNF217, ZNF296, ZNF397, ZNF398, ZNF483, ZNF511, ZNF587B, ZNF589, ZNF616, ZNF649, ZNF675, ZNF682, ZNF721, ZNF814, ZNF845, ZNF90, ZNHIT2, ZSCAN10, ZYG11A

Gene list: GSE176008 8 V 5 AZACITIDINE HUMAN
Study: GSE176008
